Organism: Mus musculus
Source: Enrichr library RNAseq Automatic GEO Signatures Mouse
Set type: genes differentially expressed between conditions of a GEO RNA-seq study

Up-regulated or higher (250):
Nupr1, Tha1, Oat, Tmem176a, Sod2, Has1, Col4a1, Sting1, Tpbg, Spred1, Lgmn, Adam9, Prl2a1, Tbc1d2b, Mmp13, Sbsn, Ggta1, Mcub, Grem1, Igf1r, Kcne4, Bmper, Atxn7l1, Ndrg1, Kcnj8,
Ifnar2, Fcgr3, Bicd1, Cd14, Wfdc12, Pnliprp2, Prim2, Rnf150, Phf11d, Gml, Star, Depdc7, Cyp7b1, Ktn1, Nppc, Gpr146, Chrdl2, Rpain, Lama1, Thsd4, Bdnf, Ube2q2, Rnf122, Ccl6, Lox,
Lrrc2, Abca1, Osmr, Cdr2l, Gnl2, Ccl11, Kng2, Cyth3, Cntn1, Gm10309, Ms4a6d, Saxo1, B9d2, Slc10a6, Uck2, Dtx2, Crtc3, Agtrap, Tmem38b, Serpina3i, Trim63, A730049H05Rik, Gml2, Ifitm1, Gpr88,
Mocs1, Arhgap8, Cd47, Zfp972, Gyg1, Kctd14, Hdac7, Map1lc3b, Fgf2, Zbtb16, Clip4, Kiz, Cpne8, Tgfbr2, Foxf1, Bst1, Atp10d, Togaram2, Dmkn, Samsn1, Slc25a28, Rhoj, Muc2, Serpina3n, Flot2,
Dhrs7, Pde1b, Cylc2, Nek7, Hhipl1, Adam3, Cd302, Fbxo2, Kit, Tnfaip8, Acat3, Ptx3, Auh, Gm9458, Rpap3, Mt2, Il5ra, Cmah, Ifi204, Emilin1, Lbp, Epcip, Tcp11l1, Slc35g2, Ifi211,
Mt1, Schip1, Tacc1, Sccpdh, Nnmt, Ifitm3, Lpo, Cd53, Chi3l1, Musk, Bmp8b, Adamts1, C1qtnf1, Il6ra, Mmp3, Mgp, Ube2h, Insl5, Rasl11a, Xdh, Map3k8, Cck, Gm14226, Zwint, Pde7b,
Usp54, H6pd, Trh, Psap, Gcg, Gsdme, Calca, Ifitm2, Rnd1, Flot1, Il6, Zhx3, Gm13889, Acsl4, Nsmce1, Pdk4, Ffar4, Ap1m1, Ttyh1, Krt14, Adamts4, Cxcl3, Cyyr1, Tasl2, Crispld2,
Tdo2, Ms4a6c, Btg3, Mgst1, Ccl3, Il4ra, Fry, Fcgr4, Rab8b, Adamtsl2, Tcp11l2, Cxcl17, Pnp, Timp1, Ier3, Ptger3, Mcam, Pappa, 9330132A10Rik, Mmp12, Cdkn1c, Icam1, Cacnb2, Fut2b, Apon,
Ctps1, Atxn10, Zfp281, Il1r1, Slpi, Auts2, Serpina3m, Tceal9, Ccrl2, Wfdc17, Adora1, Il1a, Larp6, Rbbp8, BC030336, Col11a2, Gcnt3, Tnc, Vtcn1, Hlx, Tgm1, Sptssb, Lipe, Cacna1d, Slc43a3,
Tgfbi, Serpina3h, Ccl4, Asap3, Ret, Acer3, Mmp14, Zfp36l1, Cebpd, Smoc2, Best1, Vav3, C1rl, Zfp1, Tnfaip6, Hsd11b1, Cxcl13, Rgs2, Pdlim7, Kng1, Dok6, Ifi203, Ptgs1, Serpina3k, Pde4b

Down-regulated or lower (250):
2010003K11Rik, 2310079G19Rik, 2610528J11Rik, 2900026A02Rik, 7530428D23Rik, 9130230L23Rik, A1cf, Abat, Abcc3, Abr, Acnat1, Acox1, Acy1, Adap1, Akr1c12, Akr1c13, Akr1c19, Aldh2, Anks4b, Ap1g2, Ap1m2, Atp12a, Atp1b1, Atp2a3, B3gnt3,
B4galnt3, Batf2, Brpf3, Btnl4, Btnl5-ps, Btnl6, Ca2, Ca9, Calml4, Capn13, Casp7, Casz1, Cbr1, Ccdc32, Cd74, Cdc42se2, Cdhr5, Ces2a, Ces2c, Ces2e, Cftr, Chdh, Chmp4c, Ciita, Cisd3,
Ckmt1, Clcn2, Clcn3, Clcn5, Cldn3, Clic5, Clmn, Cmtm4, Cnnm4, Comtd1, Cox5a, Cox6a1, Cox7a1, Cracd, Cs, Ctse, Cyb5b, Cyc1, Cyp2d12, Cyp3a13, Dgka, Dhcr24, Dhcr7, Dnajc22, Dyrk2,
Eef2k, Efna1, Efnb2, Elovl7, Endod1, Eno3, Entpd5, Entpd8, Erbb2, Erbb3, Esrra, Ethe1, Fam234a, Fam3d, Fam98c, Fhl1, Fuca2, Fzd5, Gale, Galm, Gipc2, Gm3336, Gm5431, Grb7, Grtp1,
Gsta1, H2-Q1, H2-Q2, Heph, Hmgcs1, Hnf4a, Hook1, Hook2, Hoxb13, Hsd17b2, Hycc1, Idi1, Ifit1bl1, Il17rc, Inpp5j, Ipmk, Irf1, Itih5, Iyd, Jakmip1, Jpt1, Rbp2, Krt8, Kyat1, L1cam,
Ldha, Lgals3, Lgalsl, Luzp1, Marveld3, Mep1a, Mgam2-ps, Mgat3, Mgat4a, Mgst3, Mien1, Mkrn2os, Mpi, Mtmr11, Mtmr4, Myb, Myh14, Myo15b, Myo19, Myo1a, Myo5c, Myo7b, Naip1, Narf, Nherf4,
Nlrp1b, Panx1, Papss2, Parm1, Pcx, Pdzk1ip1, Perp, Pfkl, Pfkp, Phgr1, Phlpp2, Pik3c2b, Pklr, Pla2g10, Pla2g3, Pla2g4f, Plcb3, Plch1, Plekha8, Plekhg6, Plekhh1, Pls1, Ppa1, Prdx6, Prkcd,
Prss32, Ptdss1, Tep1, Ptk6, Radx, Ralgps2, Rasef, Rfxank, Rmdn3, Rnf103, Rnf5, S100g, Scamp5, Sectm1b, Sel1l3, Sema3b, Sgpp2, Shmt1, Slc15a1, Slc25a10, Slc25a5, Slc26a3, Slc30a1, Slc31a1, Slc34a2,
Slc35a2, Slc35a3, Slc39a4, Slc39a9, Slc44a4, Slc5a1, Slc67a1, Slc6a8, Slc7a9, Smim24, Sort1, Spint2, Spire2, Sqle, Ssx2ip, Strc, Sult1b1, Tbc1d8b, Tent5a, Themis3, Tjp3, Tm7sf2, Tmc4, Tmem236, Tmem45b,
Tmem50b, Tmem54, Tmem94, Tmprss2, Tmprss4, Tpi1, Tppp, Tppp3, Tprn, Tradd, Trak1, Trpm4, Trpm6, Trpv1, Tspan1, Tspan7, Tst, Ttc22, Ttll6, Ugt2b34, Upp1, Usf3, Ush1c, Vdr, Vil1

Set: Colon Dss-Ttreated Uhrf1Fl Fllyz2-Cre GSE136311 1
Study: GSE136311
